CRCGN013_HEPG2_24H:G16
Homo sapiens, Harmonizome dataset Carcinogenome Chemical Perturbation Carcinogenicity Signatures

withaferin-a 2.5 um perturbation at 24 h in HEPG2 (Carcinogenome)

Set type: small molecule perturbation
Association: gene-small molecule perturbation associations by differential expression of gene following small molecule perturbation
Measurement: gene expression by L1000 assay

Increased expression (771):
CDPF1, KLHL21, ABHD4, C2CD2, CNPY3, P4HA2, MCOLN1, HSPA1A, TXNRD1, FOSL1, NR1H2, DNAJB2, HMOX1, TIMP2, LCN2, KDM3A, BAG3, CTSL, RNMT, GNAI1, FRS2, H2BC12, SQSTM1, FOXO4, ANO1,
ADI1, TXNL4B, NPC1, MLLT11, HSPA1B, NSDHL, FOS, ATP11B, RIOK3, MNAT1, CLPX, MOK, YTHDF1, BLCAP, FASTKD5, AXIN1, GOLT1B, SMIM40, CTNNAL1, MAP1LC3B, ADGRE5, KHDC4, GFPT1, MALT1, ATP6V1D,
TP53BP2, TIPARP, PMAIP1, GADD45B, RNASE7, CCDC85B, H2BC21, TERF2IP, CARMIL1, GADD45A, CBR1, EVL, MOSPD1, IFRD1, FOXO3, ATG101, PPP1R15A, ELF4, BIRC2, ANO10, LOC128125814, DNAJB4, CDK7, SMAD3, KDM5A,
MMAB, RND3, HSPA6, SERTAD2, JMJD6, LYN, YPEL5, MKRN1, ARL8B, P3H2, LRP10, CEBPD, PSMD9, DDIT4, TSC22D3, GPATCH3, UBQLN2, PTPN1, DNTTIP2, TRIB3, ZNF394, CDKL3, CLK3, IGF1R, TPD52L2,
ALAS1, ZBTB43, RMC1, EMC3, TES, PRKCD, PTPN21, TUFT1, DNM1L, NUP58, FOXJ3, CIRSR, AFF4, LIN37, MTHFD2L, TUT7, UBE2H, AP1G1, GNPDA1, HSPBAP1, TRIM62, FOXD1, VAMP7, SLC3A2, GTF2E2,
UPF3B, ABL1, NPDC1, ALOXE3, MTCH1, IGF2BP2, IGHMBP2, NOTCH1, TBC1D15, WIPI1, BNIP3L, BCAP31, LRRC8E, YTHDC1, PIK3CA, LSR, DNAJB1, MVP, ELL, TRIM56, EAPP, VPS37C, AKAP8L, C6orf89, ETV6,
SPSB1, CCDC81, ROM1, BRD2, SLC6A9, TEX10, MXI1, KEAP1, RSRC2, ANKRD12, ATF3, HSPA1L, ZRSR2, RB1CC1, ARHGEF28, PSMC1, KAT6B, SPI1, PRRG4, GTF2B, PLEKHB2, BMPR2, RNF113A, NCOA3, PPP1R13B,
STX3, OSER1, ANKRD37, MKLN1, NFKBIL1, ULK1, TNFRSF10D, TSPYL2, LARP6, WDR47, BANP, TAX1BP1, FZD1, PTCRA, IKBKE, ZNF75D, BEST1, PLA2G2F, TMEM132A, EED, OSGIN1, NPL, RASAL2, LGMN, SEC14L1,
HSPB1, WBP2, ZFAND5, PPP2R5E, CFP, CCNA1, LRP12, GFOD1, NDEL1, GPATCH2L, CTSD, FAM53C, RAB9A, ZFP36, YAP1, TMEM127, SLC6A8, RALB, RTN4, RLF, TAF13, CD9, HOXA1, AP5Z1, BAD,
ECD, MACO1, PSMD2, BCL6, FRMD4B, ALOX12B, NUAK2, NRBF2, ARIH1, RRAGC, YME1L1, HTRA1, BDKRB1, MAGIX, ID2, NME8, MFSD1, MAP7D1, RAB21, PHTF1, MECP2, MTM1, ATP2C1, EDN1, HSPH1,
PHKA1, H1-5, SNIP1, KCTD5, ATP6V1E1, RIPK4, ALKBH1, BRSK2, DUSP3, UBXN7, GHITM, OTOR, IL1B, BBX, HTR3B, IL11, TESPA1, KRT12, KIAA0513, SNAPC1, ATP6V0D1, CCNT1, FGF17, SLC4A1, UBR2,
FOXN1, PLEKHO2, UBAP1, PPM1A, UGDH, PERP, GRN, DHDDS, TRIB1, SLC25A14, JADE2, THSD1, ZNF410, LOC127933115, CSF1R, F11R, ATP1B1, KISS1, DNMT3A, GAN, NAPSA, GNB1L, DSTYK, EPB41L4A, GPR162,
SLC10A3, APOBR, GRIN2A, TBP, TCHH, PTPN2, TP73, MTHFD2, HDAC5, ANKRD11, IL3RA, HCCS, PI4K2A, ALAS2, GNAT2, ZNF557, CYTH3, BPGM, CYP11B2, PHAF1, MYOG, H2BC3, RNF10, AOC2, RAB27B,
SLC5A3, TRPV4, CGRRF1, TUBD1, VSIG2, RFC2, SLC4A1AP, PLA2G4A, CBX4, CNTN5, FOXC2, CNGA1, MON1B, BRF2, PHF1, PXDC1, CACNA2D1, STX4, TAF2, LSG1, TESK1, TLR1, TRIM38, RTF2, COL19A1,
ZNF292, KLHL36, KLHL24, LHFPL2, COTL1, HPSE, GABARAPL1, CLIP4, LY6G5C, NGF, CABP5, GPR31, H2BC17, SOWAHC, P2RX2, NGFR, SNX13, NBPF10, GDAP2, FAM32A, GRB2, STYK1, ATP6V0B, ZMYM5, GJA4,
VPS50, PKP1, PPME1, TFE3, CLCN4, SERINC1, FOXC1, ABHD5, CYTH1, CEP76, ZBTB40, TBCC, IER2, MAP2K1, GNL2, GTF2IRD2B, EOLA1, KCMF1, ABHD8, CABP2, TSGA10, ASB7, KRT9, NSUN3, KLF11,
KITLG, SLC30A1, KLHL4, DOCK5, MAD2L1BP, DRD3, CDK2AP2, NPC2, FICD, BMP7, LOC124900275, MAFF, ATP6V1C1, RAB5IF, DNAJC28, RGPD2, CD55, BNIP2, CD4, SMIM29, ZC3H15, ZNG1A, SEMA3E, PPM1D, SOX2,
IGFALS, H2BC14, ANKRD1, DNAI4, STK10, EIF2AK3, E2F2, GPR25, UBE2G1, RAB11FIP2, PIK3R3, SEMA7A, BICD2, TCF15, PELI1, USP3, YJU2B, HOXA2, TBR1, ZNF225, PSPC1, IQSEC2, SERPINB8, BANK1, EMX1,
WDR25, PRMT8, SLC38A12, TLN1, SCPEP1, SIRT1, MICB, C2CD3, FUT1, BMP3, ZNF79, RGPD8, ZNF148, SNAPC2, KRT5, CDKN2AIP, STX5, MSMB, ATP6V0C, GPC1, ZMYM6, MAFG, RAB11FIP1, SLC25A38, CHMP1B,
GSTA3, CNTNAP3B, CTNS, CPEB3, BCL2L11, ADIPOR1, ILRUN, KCTD9, OSTM1, TLR6, RND1, TICAM1, IPO13, PTPN14, SENP5, CLCA4, BTN2A1, PELO, CLN8, IQGAP1, MARCO, GBX2, OSBPL2, RMND5A, CHD1,
E4F1, GPR85, CAMTA2, IST1, TRIM58, ATG14, PIGA, NOSIP, CEP97, SIX3, SPTLC2, CAB39L, SNW1, ZNF12, P2RY1, CAPN1, ROBO3, ATP6AP1, SNAI1, HCK, ZNF34, DGKB, EMSY, ZNF227, PALS1,
GADD45G, EGR1, ADRM1, CACNA1F, XIAP, RAB43, PCDHGA11, GHR, SLC12A6, MICALL1, SCN1B, PSEN1, ENOX2, ADORA2B, GPR87, PTK2, UFD1, H2AJ, PZP, RANBP9, VPS39, UCP2, RXFP3, ZNF362, MBNL2,
FOXJ2, HEXIM1, BUD31, SP140, NUP153, NAA16, CYP26A1, SMPD3, GABRP, DCAF6, ITGA2, DUSP14, H2BC6, CASS4, IL10RA, IMPG2, ARHGEF2, PRDM8, THAP10, CLXN, ADM, ABCF3, ERBB4, NAPG, OR7C1,
AOPEP, RSPH10B2, FECH, IGF2R, SKAP2, ABCB9, TDP2, OPRD1, GNRH1, BAMBI, GATAD1, TACSTD2, EXO5, AHSA1, NCF2, GLIPR1, STAG2, IDS, BFSP1, CYSLTR1, YES1, SSBP3, KDM6B, KCNH1, ZDHHC7,
ERCC5, ZNF222, PKD2L2, RIPK1, RNF11, TMCO1, WAC, CCDC28A, ARRB2, EFNA2, ICAM5, CYP4F11, ADRA1B, CRX, MOCS1, RIPPLY2-CYB5R4, FCER1G, YOD1, KDM2A, TBC1D22B, JCAD, TEF, AP4E1, EPHA2, MAPRE3,
IL9, GCC1, MAGEA4, SPATA17, DLGAP1, DZANK1, NPAS1, ZFPM1, SRPK3, RPAP3, SUCO, AKAP17A, SRSF4, ADGB, DNAI2, SERPINB2, SLC35F5, ZBTB7C, PLEKHH3, FBXO28, RNF25, NIBAN1, FEZF2, SEMA3D, ATP6V1G1,
PLEKHF1, ARID4B, F2RL1, KDM7A, TMBIM1, SYNPO, HOXA4, AGTPBP1, NCF4, CNPPD1, ZBTB3, GATA6, SH3BP5, PRPF18, PSTPIP1, KLHL26, LILRA3, JUN, MYCT1, ANXA11, CYLD, CITED2, DGKE, QPCTL, PRKN,
ATG2B, MAP3K14, MNS1, HOXA3, UNC93B1, HSF1, CFAP45, SPRR2B, SECISBP2L, ORC4, WDR44, PHKG1, MED9, BRD4, SNX7, MEF2A, CD101, PGRMC1, DHRS7B, GOLGB1, FGF13, PTTG1IP, FLNC, CENPC, SNAP23,
USH2A, TEX28, TGIF1, NR2C2, RPRM, MAMLD1, TBC1D2, TRPM6, ANXA8L1, UVRAG, ULBP2, MAPKBP1, SPATS2, DRC3, KCTD13, NPHP1, GNAT1, DNAJB9, CDKN2D, BCAR3, PIK3IP1, AIFM2, MYF5, HOXA5, TULP3,
ADGRD2, HINFP, OSBP, SIRT7, CILK1, OTUD7B, MUC1, PPP3R1, TRIP4, UPF2, ITGB8, CEBPB, RPGRIP1, BLTP3B, ERO1B, PHGDH, AXL, ADCY10, KRT33B, ZNF668, STAM2, PRKRIP1, RTL8A, CD244, SUN2,
SH3BP1, BAIAP2, IL18BP, ART4, AGO3, ARK2N, SERINC3, EPB42, EMX2, ABCG1, OPA3, ARL4C, CASR, GCLC, SUV39H2, DMRT1, AHSP, ELOVL4, ATG4A, CLDN11, KLHL18

Decreased expression (453):
TIMM9, PCCB, B4GAT1, SLC5A6, ETFB, TRAP1, C2CD5, COG2, INTS3, FIS1, CDC20, MELK, STUB1, UBE3C, LSM6, SLC35F2, TARBP1, PYCR1, PLEKHJ1, HMGA2, LBR, NUP85, MAPK13, AKR7A2, COG4,
RPIA, PLS1, CCNA2, PEG10, TOP2A, MRPS16, DDB2, ACOD1, STK25, ENOPH1, PCBD1, STAP2, CIRBP, POLR2I, RUVBL1, TMED10, CD320, ASCC3, HEATR1, MRPL12, CDK1, RPS4Y1, NNT, PAFAH1B3, PGM1,
RBM15B, PXMP2, CDK4, ZDHHC6, MYBL2, PECR, PSME2, NIPSNAP1, DECR1, TLCD3A, MRPL19, C5, ILK, POLE2, CCNB1, MRPS2, NFIL3, PSME1, S100A4, CASP7, PLK1, ADO, AURKB, COG7, NENF,
TSEN2, FGFR4, UBE2C, SUV39H1, MAP3K4, APEH, AGL, STMN1, SCAND1, DSG2, HMGCS1, PARP1, TCERG1, MTERF3, MMS19, PIP4K2B, GNAS, G3BP1, NDUFA3, GLOD4, DHRS7, UQCR11, SACM1L, RSU1, GET1,
UQCR10, SLC37A4, ATP5F1D, NT5DC2, TIMM10, PCK2, PYGL, ZNF318, KANSL1, CPSF4, PDHB, GALE, HADH, RPL36, MXRA5, LRIG1, NUP93, CNDP2, PFAS, RFNG, IMPDH2, CHMP4B, TFDP1, MCAT, MRPS7,
GALT, SNRNP40, COA3, PGAM4, TMEM97, NDUFS4, RIOX1, PLOD3, MYLK, EBNA1BP2, TSPAN4, HEBP1, STAMBP, SDHB, MYCBP, FASTKD3, GAA, CCDC86, PDF, PSRC1, TRMT61B, AHCY, CETN3, DUS1L, ZW10,
NPM3, KIF18B, ATP5ME, TUBG1, UROS, LRRC20, SCCPDH, GAMT, SLC35B1, MAD2L1, RPS5, ALDH18A1, DPH2, E2F5, QTRT1, PSMG1, BCS1L, MRPL23, ASF1B, STAT1, FAH, ABCE1, ACY1, ITGB1BP1, ESD,
TMEM267, TCFL5, MRPL17, SLC27A5, MTG1, ACOX2, CNPY2, COA4, CHEK1, GCSH, HLTF, NDUFS3, RPS26, UXT, ZNF692, MPST, NDUFA13, ATRAID, MRPS27, TRAPPC4, NME4, CRYZ, AGMAT, MRPL15, LDHD,
TIMM13, A1CF, CERS1, PFKL, PKIG, IARS2, NCAPH, ATP5PD, DCK, NDUFS6, PGAP2, HSD17B10, NDUFAF3, IPO5, KIF11, RBBP4, UNG, ADSL, TP53I3, SLC75A1, CRTAP, DNPH1, SORL1, KIF15, URB2,
EXTL2, LAGE3, ERBB2, SCARB1, RAB4A, ATP5MC1, ICAM2, HLA-DMA, SUCLG2, ISOC1, CTNNB1, QDPR, NISCH, NDUFA7, FKBP3, TRIP13, LRRC40, LAMTOR2, BIRC5, NCAPD2, MST1R, NDUFC1, NDUFB3, NCAPD3, LSM2,
MED28, GPS1, NDUFB1, ITGAE, NOP53, PRSS2, NCAPG2, TCTN3, MYL6B, TRIM9, SIRT3, CDCA8, ATIC, RXYLT1, THYN1, IFRD2, DTYMK, WDR18, MTCH2, PDIA5, RPL29, NOC3L, MZT2A, R3HDM2, CNIH1,
NEK4, PAXIP1, DMAC2L, CHEK2, TMPO, PHB1, CARM1, PRKDC, CARS2, NDUFS7, APRT, KIF4A, CDKN3, PEG3, LZTR1, FAAP100, SLC7A5, SPINK2, BLOC1S1, GFUS, SIGMAR1, TTI1, KIF14, DNAAF5, KLHDC2,
FBXO5, NDC1, ZWINT, TFB1M, MSL1, FOCAD, NANOS3, MRPS30, APOC3, GCDH, ZNF593, ERBB3, TMEM106C, GCN1, GINS1, SMARCA4, DARS2, MTA1, NIT1, ICAM3, SMAD1, PAICS, TMEM177, ACP6, EXOSC10,
PAIP1, NPY, DLGAP5, GYG2, PPP2R3C, ISG15, TMEM176A, CD99, ISOC2, TARBP2, NKX2-2, RPL21, NUP133, ARMCX2, PRPSAP1, NME1, RPL18A, ZNF239, RBM12, PEBP1, COQ9, MRPL16, GTPBP6, SNRPF, UQCRC1,
HMMR, DPT, EIF4E, CRYL1, PAM16, LMNB1, TRMT5, TCEAL4, ASL, GTF3C1, VKORC1, TBC1D16, NFS1, CBR4, ORM2, GTF2H5, TM4SF5, MRPL3, ERH, ACTR1B, MREG, TMEM186, REG3A, SEPHS1, SPTAN1,
RPL37, FABP5, TGIF2, TTLL12, NUTF2, TOMM22, CENPA, COL5A3, ANKRD10, NDUFB6, RPLP1, ARGLU1, RBX1, ABCG5, TUFM, HLA-DRB4, TIMM8B, B4GALT2, YIF1A, ICMT, PPP3CB, RRM2, TRAPPC12, SOAT2, RRP1B,
ENTR1, MRPL11, CCNF, CTBP1, PMS1, MGMT, PSMB3, DDTL, FASTK, UQCRQ, IFITM2, ARL6IP4, CARHSP1, TPM1, ACTA2, UQCRC2, DHFR, HDAC3, CHCHD7, LSM7, RBMX, ALG6, SLC30A9, MRPS17, PMF1-BGLAP,
TIMM23, MSH5, OXA1L, ELP5, POLR1A, EXOSC8, ATP5MF, PUS7, MPHOSPH6, S100A6, COMMD1, NDUFB8, QARS1, LSM4, NHLRC2, ATP5F1A, TTC38, GATM, NPY5R, VPS51, STOML2, ATP5MC3, KDM3B, FTO, GALK1,
BLVRA, LANCL1, IQGAP2
